Gene set: BRD-K32367664
Species: Homo sapiens
Database: Harmonizome dataset LINCS L1000 CMAP Chemical Perturbation Consensus Signatures
Set type: small molecule perturbation
Association: gene-small molecule associations by differential expression of gene following small molecule perturbation
Measurement: gene expression by L1000 assay

Increased expression (5):
- MBNL2 (muscleblind like splicing regulator 2)
- NOX3 (NADPH oxidase 3)
- XIC (X chromosome inactivation center)
- TDRKH (tudor and KH domain containing)
- PEPD (peptidase D)

Decreased expression (3):
RPS4Y1, NFATC4, CEP57
